BRD-K82837433_-666_HA1E_6.0_h_10.0_um
Homo sapiens, Harmonizome dataset LINCS L1000 CMAP Signatures of Differentially Expressed Genes for Small Molecules

Set type: small molecule perturbation
Association: gene-small molecule associations by differential expression of gene following small molecule perturbation
Measurement: gene expression by L1000 assay

Increased expression (87):
1060P11.3, ACTG2, ADIRF, BNIP3, BNIP3L, CA2, CA9, CCND2, CD40, CDC50B, CFD, CPE, CTSS, CXADR, CXCL10, CXCR4, DDIT4, DEPP1, DIPK1A, DPYSL4, DUSP11, DUSP3, EGLN3, ENC1, ESRP1,
F11R, FCGR2B, FCGR2C, FEZ1, FGFR2, FHL1, FILIP1L, GABBR2, GPNMB, GUSBP11, H2BC8, HHEX, HILPDA, HK2, HLA-DQA1, IFI44, IFI44L, IGFBP2, IGFBP5, IGKV1-5, IGL, IGLV2-23, IPO13, JAG1, JCHAIN,
LDOC1, LMO3, MAOA, MX1, NLRP2, ORC1, P4HA1, PDGFRA, PFKFB3, PLOD2, PRKAR2B, PTGS1, RAB20, RAB25, RASSF2, RNASE1, RNASE6, RSAD2, RTN1, SHB, SIRPA, SLC2A3, SNX10, SPINT2, SST,
ST18, STC1, TMEM158, TNFSF4, TNS1, TRIB3, VEGFA, VNN1, VSIG4, XIST, ZBTB16, ZNF395

Decreased expression (55):
- CCNF (cyclin F)
- CHN1 (chimerin 1)
- PRKCA (protein kinase C alpha)
- TFAP2B (transcription factor AP-2 beta)
- DEFB1 (defensin beta 1)
- BIN1 (bridging integrator 1)
- HSPA1A (heat shock protein family A (Hsp70) member 1A)
- HOXA10 (homeobox A10)
- FZD7 (frizzled class receptor 7)
- NUP62 (nucleoporin 62)
- PRR7 (proline rich 7, synaptic)
- GAS1 (growth arrest specific 1)
- TCN1 (transcobalamin 1)
- S100A2 (S100 calcium binding protein A2)
- IGFBP4 (insulin like growth factor binding protein 4)
- TAF10 (TATA-box binding protein associated factor 10)
- SNRPE (small nuclear ribonucleoprotein polypeptide E)
- RCN1 (reticulocalbin 1)
- MKNK2 (MAPK interacting serine/threonine kinase 2)
- CCL19 (C-C motif chemokine ligand 19)
- TRIO (trio Rho guanine nucleotide exchange factor)
- TUBB2B (tubulin beta 2B class IIb)
- RPL38 (ribosomal protein L38)
- AQP3 (aquaporin 3 (Gill blood group))
- STXBP2 (syntaxin binding protein 2)
- BAG2 (BAG cochaperone 2)
- MARCKS (myristoylated alanine rich protein kinase C substrate)
- CD59 (CD59 molecule (CD59 blood group))
- RPS11 (ribosomal protein S11)
- SLC26A2 (solute carrier family 26 member 2)
- PAICS (phosphoribosylaminoimidazole carboxylase and phosphoribosylaminoimidazolesuccinocarboxamide synthase)
- TGFBR2 (transforming growth factor beta receptor 2)
- KRT10 (keratin 10)
- FOLR1 (folate receptor alpha)
- CENPA (centromere protein A)
- UBE2S (ubiquitin conjugating enzyme E2 S)
- HOXC6 (homeobox C6)
- HOXA5 (homeobox A5)
- RPL27A (ribosomal protein L27a)
- PIK3C2B (phosphatidylinositol-4-phosphate 3-kinase catalytic subunit type 2 beta)
- CA12 (carbonic anhydrase 12)
- FABP5 (fatty acid binding protein 5)
- MDFIC (MyoD family inhibitor domain containing)
- NR2F2 (nuclear receptor subfamily 2 group F member 2)
- ATP6V0E1 (ATPase H+ transporting V0 subunit e1)
- LOXL1 (lysyl oxidase like 1)
- SPRR1A (small proline rich protein 1A)
- CDH2 (cadherin 2)
- CDKN3 (cyclin dependent kinase inhibitor 3)
- MTA1 (metastasis associated 1)
- LEF1 (lymphoid enhancer binding factor 1)
- TLE1 (TLE family member 1, transcriptional corepressor)
- GRB14 (growth factor receptor bound protein 14)
- EMP3 (epithelial membrane protein 3 (MAM blood group))
- SERPINE2 (serpin family E member 2)
